# CRCGN015_MCF10A.TP53.M_24H:M10

Organism: Homo sapiens
Source: Harmonizome dataset Carcinogenome Chemical Perturbation Carcinogenicity Signatures
Set type: small molecule perturbation
Association: gene-small molecule perturbation associations by differential expression of gene following small molecule perturbation
Measurement: gene expression by L1000 assay

methylhydrazine sulfate 100.8 um perturbation at 24 h in MCF10A.TP53.M (Carcinogenome)

Increased expression (10):
INTS3 SLC1A4 PHKA1 GRB10 RPS6KA1 AGR2 ABL1 MCUR1 BLMH GSTZ1

Decreased expression (8):
- CDC45 (cell division cycle 45)
- ITFG1 (integrin alpha FG-GAP repeat containing 1)
- FBXO21 (F-box protein 21)
- NLRP4 (NLR family pyrin domain containing 4)
- RGS2 (regulator of G protein signaling 2)
- CPSF4 (cleavage and polyadenylation specific factor 4)
- CIAPIN1 (cytokine induced apoptosis inhibitor 1)
- PTPRK (protein tyrosine phosphatase receptor type K)
